# CPC006 AGS 6H-atorvastatin-10.0

Organism: Homo sapiens
Source: Enrichr library LINCS L1000 Chem Pert
Set type: genes differentially expressed after treatment with a drug or compound
Resource: https://clue.io/

Up-regulated or higher (91):
- ABCB8 (ATP binding cassette subfamily B member 8)
- ABCC5 (ATP binding cassette subfamily C member 5)
- ACAA1 (acetyl-CoA acyltransferase 1)
- ACSS3 (acyl-CoA synthetase short chain family member 3)
- AKAP13 (A-kinase anchoring protein 13)
- ANKRA2 (ankyrin repeat family A member 2)
- APRT (adenine phosphoribosyltransferase)
- AQP7 (aquaporin 7)
- ASB4 (ankyrin repeat and SOCS box containing 4)
- ATF4 (activating transcription factor 4)
- ATP5PO (ATP synthase peripheral stalk subunit OSCP)
- BABAM2 (BRISC and BRCA1 A complex member 2)
- BBLN (bublin coiled coil protein)
- BCKDK (branched chain keto acid dehydrogenase kinase)
- BCL10 (BCL10 immune signaling adaptor)
- CAPZA2 (capping actin protein of muscle Z-line subunit alpha 2)
- CDC42EP4 (CDC42 effector protein 4)
- CENPN (centromere protein N)
- CHP2 (calcineurin like EF-hand protein 2)
- COMMD8 (COMM domain containing 8)
- CPSF4 (cleavage and polyadenylation specific factor 4)
- CYSLTR2 (cysteinyl leukotriene receptor 2)
- DGCR6L (DiGeorge syndrome critical region gene 6 like)
- DISC1 (DISC1 scaffold protein)
- DNMT3A (DNA methyltransferase 3 alpha)
- DSP (desmoplakin)
- DTNA (dystrobrevin alpha)
- EIF2B3 (eukaryotic translation initiation factor 2B subunit gamma)
- ELK4 (ETS transcription factor ELK4)
- EPS8 (EGFR pathway substrate 8, signaling adaptor)
- ERG28 (ergosterol biosynthesis 28 homolog)
- ETF1 (eukaryotic translation termination factor 1)
- FOXJ3 (forkhead box J3)
- FUBP1 (far upstream element binding protein 1)
- GCAT (glycine C-acetyltransferase)
- GM2A (ganglioside GM2 activator)
- GNRHR (gonadotropin releasing hormone receptor)
- GPRASP3 (G protein-coupled receptor associated sorting protein family member 3)
- HAVCR1 (hepatitis A virus cellular receptor 1)
- HNRNPA3 (heterogeneous nuclear ribonucleoprotein A3)
- HOMER2 (homer scaffold protein 2)
- HUS1 (HUS1 checkpoint clamp component)
- IL13RA1 (interleukin 13 receptor subunit alpha 1)
- INF2 (inverted formin 2)
- ITGB1BP1 (integrin subunit beta 1 binding protein 1)
- LILRB3 (leukocyte immunoglobulin like receptor B3)
- LPGAT1 (lysophosphatidylglycerol acyltransferase 1)
- MARS1 (methionyl-tRNA synthetase 1)
- MLEC (malectin)
- NPBWR2 (neuropeptides B and W receptor 2)
- NPEPL1 (aminopeptidase like 1)
- PATJ (PATJ crumbs cell polarity complex component)
- PKLR (pyruvate kinase L/R)
- PMP22 (peripheral myelin protein 22)
- POLR1HASP (POLR1H antisense, pseudogene)
- PPFIBP2 (PPFIB scaffold protein 2)
- PPIA (peptidylprolyl isomerase A)
- PPIE (peptidylprolyl isomerase E)
- PRR7 (proline rich 7, synaptic)
- PRX (periaxin)
- PTGES (prostaglandin E synthase)
- REEP4 (receptor accessory protein 4)
- RPA1 (replication protein A1)
- RPL18 (ribosomal protein L18)
- RPL7 (ribosomal protein L7)
- RREB1 (ras responsive element binding protein 1)
- RTN3 (reticulon 3)
- SERPINB13 (serpin family B member 13)
- SKA1 (spindle and kinetochore associated complex subunit 1)
- ST3GAL6 (ST3 beta-galactoside alpha-2,3-sialyltransferase 6)
- ST8SIA3 (ST8 alpha-N-acetyl-neuraminide alpha-2,8-sialyltransferase 3)
- STUM (stum, mechanosensory transduction mediator homolog)
- TANC2 (tetratricopeptide repeat, ankyrin repeat and coiled-coil containing 2)
- TBC1D1 (TBC1 domain family member 1)
- TRIM13 (tripartite motif containing 13)
- WASHC3 (WASH complex subunit 3)
- WNT7A (Wnt family member 7A)
- WSB2 (WD repeat and SOCS box containing 2)
- XK (X-linked Kx blood group antigen, Kell and VPS13A binding protein)
- XPO7 (exportin 7)
- ZNF783 (zinc finger protein 783)
- ZNF839 (zinc finger protein 839)
- ZNF84 (zinc finger protein 84)
- ZNF93 (zinc finger protein 93)
- ZNHIT1 (zinc finger HIT-type containing 1)
- ZNHIT2 (zinc finger HIT-type containing 2)
- ZNHIT6 (zinc finger HIT-type containing 6)
- ZNRF4 (zinc and ring finger 4)
- ZP2 (zona pellucida glycoprotein 2)
- ZPBP (zona pellucida binding protein)
- ZRSR2 (zinc finger CCCH-type, RNA binding motif and serine/arginine rich 2)

Down-regulated or lower (52):
- ADCK2 (aarF domain containing kinase 2)
- ADGRE5 (adhesion G protein-coupled receptor E5)
- ANKMY2 (ankyrin repeat and MYND domain containing 2)
- ARG2 (arginase 2)
- ATP6V1C1 (ATPase H+ transporting V1 subunit C1)
- BAG5 (BAG cochaperone 5)
- BHMT2 (betaine--homocysteine S-methyltransferase 2)
- BMAL1 (basic helix-loop-helix ARNT like 1)
- CAPN1 (calpain 1)
- CCL5 (C-C motif chemokine ligand 5)
- CCNB1 (cyclin B1)
- CCT8L2 (chaperonin containing TCP1 subunit 8 like 2)
- CCZ1 (CCZ1 vacuolar protein trafficking and biogenesis associated)
- CDADC1 (cytidine and dCMP deaminase domain containing 1)
- CGREF1 (cell growth regulator with EF-hand domain 1)
- CHRNG (cholinergic receptor nicotinic gamma subunit)
- CNOT6 (CCR4-NOT transcription complex subunit 6)
- CPNE6 (copine 6)
- CTBP2 (C-terminal binding protein 2)
- CXCR5 (C-X-C motif chemokine receptor 5)
- CXCR6 (C-X-C motif chemokine receptor 6)
- DENR (density regulated re-initiation and release factor)
- DPY19L2P2 (DPY19L2 pseudogene 2)
- ECHDC1 (ethylmalonyl-CoA decarboxylase 1)
- FBXO38 (F-box protein 38)
- FGF14 (fibroblast growth factor 14)
- FGFR3 (fibroblast growth factor receptor 3)
- GHITM (growth hormone inducible transmembrane protein)
- GNL2 (G protein nucleolar 2)
- GRM8 (glutamate metabotropic receptor 8)
- GZMK (granzyme K)
- H2BC21 (H2B clustered histone 21)
- HCG4B (HLA complex group 4B)
- HLA-DMA (major histocompatibility complex, class II, DM alpha)
- IL17RC (interleukin 17 receptor C)
- ITGB3 (integrin subunit beta 3)
- KNOP1 (lysine rich nucleolar protein 1)
- LHX1 (LIM homeobox 1)
- MARCKS (myristoylated alanine rich protein kinase C substrate)
- RAB11FIP2 (RAB11 family interacting protein 2)
- SH3BP5 (SH3 domain binding protein 5)
- SMNDC1 (survival motor neuron domain containing 1)
- TADA3 (transcriptional adaptor 3)
- TAF7L (TATA-box binding protein associated factor 7 like)
- TARBP1 (tRNA guanosine 2 -O-methyltransferase TARBP1)
- TBPL1 (TATA-box binding protein like 1)
- TCERG1 (transcription elongation regulator 1)
- THRA (thyroid hormone receptor alpha)
- TNFRSF4 (TNF receptor superfamily member 4)
- TRPM3 (transient receptor potential cation channel subfamily M member 3)
- TUBB6 (tubulin beta 6 class V)
- UTP25 (UTP25 small subunit processome component)
